Gene list: AA-40-IA00_10uM
Species: Homo sapiens
Database: Harmonizome dataset NIBR DRUG-seq U2OS MoA Box Gene Expression Profiles
Description: Dose=10uM, Lomerizine, Calcium Channel Blockers;P-Glycoprotein (MDR-1) Inhibitors targeting CACNA1A, ABCB1 (Novartis, 3949)
Link: https://pubchem.ncbi.nlm.nih.gov/compound/3949
Set type: drug perturbation
Association: gene-drug perturbation associations by differential expression of gene following drug perturbation
Measurement: gene expression by RNA-seq

Increased expression (37):
- RPL37A (ribosomal protein L37a)
- DHCR7 (7-dehydrocholesterol reductase)
- RRP9 (ribosomal RNA processing 9, U3 small nucleolar RNA binding protein)
- GPC1 (glypican 1)
- PYCR1 (pyrroline-5-carboxylate reductase 1)
- PMEPA1 (prostate transmembrane protein, androgen induced 1)
- LY6E (lymphocyte antigen 6 family member E)
- GAPDH (glyceraldehyde-3-phosphate dehydrogenase)
- MYL6 (myosin light chain 6)
- GSN (gelsolin)
- GRINA (glutamate ionotropic receptor NMDA type subunit associated protein 1)
- MVD (mevalonate diphosphate decarboxylase)
- GRN (granulin precursor)
- CALR (calreticulin)
- RPL18 (ribosomal protein L18)
- HCFC1R1 (host cell factor C1 regulator 1)
- IRAK1 (interleukin 1 receptor associated kinase 1)
- MFGE8 (milk fat globule EGF and factor V/VIII domain containing)
- LMBR1 (limb development membrane protein 1)
- MAP2K2 (mitogen-activated protein kinase kinase 2)
- RPS3 (ribosomal protein S3)
- FADS2 (fatty acid desaturase 2)
- MRPL13 (mitochondrial ribosomal protein L13)
- WASF2 (WASP family member 2)
- MZT2B (mitotic spindle organizing protein 2B)
- S100A6 (S100 calcium binding protein A6)
- CLU (clusterin)
- NRBP1 (nuclear receptor binding protein 1)
- SCAMP3 (secretory carrier membrane protein 3)
- DDIT4 (DNA damage inducible transcript 4)
- UBA52 (ubiquitin A-52 residue ribosomal protein fusion product 1)
- FAAP20 (FA core complex associated protein 20)
- PTOV1 (PTOV1 extended AT-hook containing adaptor protein)
- C12orf57 (chromosome 12 open reading frame 57)
- PLXNB2 (plexin B2)
- RHOC (ras homolog family member C)
- METRN (meteorin, glial cell differentiation regulator)

Decreased expression (50):
TYMS, RRM2, LRRC37B, SRFBP1, RBM3, RAP1A, SLC25A21, COTL1, JPT1, EIF3I, GHITM, CCT5, HNRNPC, GNL3, PCLAF, XRCC6, CDKN3, ATP5F1E, RAN, SLC25A5, NOL7, TUBB6, RPL12, RPL32, CEBPG,
PRKRIP1, SF3B6, RPS12, DHRS2, CCDC50, TCP1, BIRC5, CYCS, ENY2, DNAJA1, EIF4E2, CSE1L, PRDX3, RNF139, AGGF1, DYNLL1, PDCD5, TOMM5, COA4, FSTL1, MRGBP, ERH, SYNGAP1, ARL6IP1, TPT1
